Gene list: Foamy Non-Foamy Intimal Apoe GSE116239 1
Species: Mus musculus
Database: Enrichr library RNAseq Automatic GEO Signatures Mouse
Study: GSE116239
Set type: genes differentially expressed between conditions of a GEO RNA-seq study

Up-regulated or higher (250):
2610005L07Rik, 6820431F20Rik, Adam19, Adamts6, Adgre1, Agmo, Alpk2, Anln, Apold1, Areg, Arhgap15, Arl5b, Asgr2, Bcl2a1a, Bcl2a1d, Bex6, Birc2, Birc3, Bmp2, Bmp2k, Btg2, Cbr2, Ccl12, Ccl2, Ccl22,
Ccl3, Ccl4, Ccl7, Ccnd1, Ccnd2, Ccnl1, Ccr2, Cd14, Cd207, Cd69, Cd81, Cd83, Cd86, Cdhr3, Cdkn1a, Cdkn1b, Cebpb, Cfh, Cflar, Ch25h, Chd2, Chsy1, Ciart, Ckap2l, Clec4a1,
Clec4a3, Clec4b1, Clec4e, Clec4n, Clk1, Col14a1, Coxfa4l3, Creb5, Csf1r, Csprs, Csrnp1, Ctnnd2, Cx3cr1, Cxcl1, Cxcl2, Cxcl3, Cyld, Cysltr1, Cytip, Dclre1c, Dcstamp, Ddx3y, Dmkn, Dnajb1, Dnajb4,
Dner, Dpysl2, Dst, Dusp1, Dusp2, Egr1, Ehd1, Errfi1, Ets2, F11r, F13a1, Fn1, Fos, Fosl2, Fpr1, Glipr1, GM10717, GM10718, GM10719, GM10721, GM10800, GM10801, Gm13237, GM20678, Gm21092,
GM21738, Gm45062, Gm7336, Gpr132, Gpr34, Gvin4, H2-Ob, H2-Q7, H3f3b, Hcar2, Herpud1, Hmgb2, Hpgd, Hspa1a, Hspa1b, Icosl, Ier3, Ier5, Ifi27l2a, Ifitm1, Ifitm3, Ifitm6, Ifrd1, Igfbp4, Ighm,
Il12a, Il1b, Il1r2, Il2ra, Inhba, Insig1, Itgam, Jag1, Jun, Kctd12, Kdm6b, Klf10, Klf6, Klrb1b, Klrd1, Kmo, Lbr, Lifr, Lilra5, Lpar1, Ly6c2, Map3k8, Map4, Marcksl1, Mef2c,
Mgat4a, Mgl2, Mis18bp1, Mrc1, Ms4a4c, Mtus1, Myef2, Nfkbia, Nfkbid, Nfkbiz, Nlrp3, Noct, Nopchap1, Nr4a1, Nr4a2, Nr4a3, Nt5e, Nusap1, Olfm1, Osgin2, Osm, P2ry10, Pdcd4, Pde3b, Pde4b,
Phlda1, Picalm, Pilra, Pim1, Pak1, Pla1a, Pla2g4a, Plac8, Plbd1, Plk2, Plscr1, Pmaip1, Pmepa1, Ppp1r15a, Ppp4c, Prune2, Ptger4, Ptgs1, Ptgs2, Ptpn22, Ptpro, Pxdc1, Rabgef1, Rcsd1, Rel,
Retnla, Zfp36, Rnf2, Rpl23a-ps3, Scimp, Sdc4, Sde2, Serinc3, Sh3bgrl2, Siglece, Sirpb1a, Skil, Skint3, Slamf9, Slc20a1, Slc38a2, Slco2b1, Slfn1, Smc4, Snf8, Socs3, Sox7, Spn, Srgn, Srsf2,
Ssh2, St3gal6, St8sia4, Stk17b, Sult1a1, Tasl2, Tgif1, Tlr2, Tmem176a, Tmem176b, Tmem45b, Tnf, Tnfaip3, Tnfsf13b, Tnfsf9, Tnip3, Trem1, Trim30b, Trps1, Ugcg, Xlr, Zfp36l1, Zfp599, Zfp618, Zmynd15

Down-regulated or lower (250):
AB124611, Abca1, Abcg3, Acp5, Adgrg1, Adgrg3, Aga, Ahcyl1, Akr1a1, Alas1, Anpep, Anxa1, Anxa2, Anxa3, Anxa5, Aph1c, Apoc1, Arl11, Arl8b, Atp1a3, Atp6v0c, Atp6v0d2, Atp6v1b2, Atp6v1c1, Atp6v1d,
Atp6v1e1, Atp6v1h, Atpsckmt, Bhlhe41, Blnk, Bnip3l, Bnip3l-ps, Bscl2, Calr, Cd200, Cd200r1, Cd200r4, Cd22, Cd276, Cd300a, Cd300lf, Cd38, Cd4, Cd59a, Cd5l, Cd63, Cd68, Cd84, Cd93, Cdk20,
Cfap126, Chst2, Clec1b, Clec7a, Coq7, Cpq, Creg1, Ctsa, Ctsb, Ctsd, Ctsl, Ctss, Ctsz, Cyba, Degs1, Dhrs1, Dnase2a, Dnmt3a, Dpp7, Dtnbp1, Echs1, Lbp, Eif3a, Elovl1, Epas1,
Epb41l3, Esd, Etfrf1, Exoc3l4, F7, Fabp4, Fabp5, Fam20c, Fblim1, Flvcr1, Ftl1, Ftl1-ps1, Fuca2, Gabarapl1, Gadd45a, Galns, Gask1b, Gba1, Gdpd1, Gla, Glb1, Glmp, Gm19680, Gm28437, Gm28661,
Gm6166, Gnas, Gng11, Gng12, Gngt2, Golt1b, Gpnmb, Gpr137b, Gramd1b, Grb2, Grn, Gstm1, Gstp1, Gusb, Gyg1, H2bc4, Hadh, Hal, Hdhd3, Hexa, Hk3, Hmox2, Hsd3b7, Htr2b, Htra1,
Idh1, Igf2r, Il18bp, Il7r, Ipo5, Mpp1, Klra3, Knop1, Lamp1, Lamtor3, Ldhb, Lgals3bp, Lhpp, Lipa, Lpl, Lrp12, Lrpap1, Lrrc27, Ly9, Lyz2, Man2b2, Mcfd2, Mcoln3, Mertk, Mfge8,
Mfsd11, Mgrn1, Mgst1, Mindy1, Mmp12, Mmp19, Mmp27, Mmp8, Mocs2, Mrpl44, Msr1, Msrb1, Psap, Nagk, Naglu, Nat9, Nkiras2, Npc1, Npc2, Npl, Npy, Nr1h3, Nutf2-ps2, P2rx4, P2ry14,
Pemt, Pgam1, Phyhd1, Pira2, Pla2g7, Pld3, Plin2, Plpp3, Pltp, Pmm2, Ppp2r1a, Prdx1, Prr13, Prss46, Psmc1, Psmd1, Qpct, Rdh13, Renbp, Rnf128, Rnh1, Scamp4, Cd36, Scd1, Scd2,
Scpep1, Sdc1, Serpinb6a, Aig1, Sgk1, Spp1, Sigmar1, Slc27a1, Slc31a2, Slc35f6, Slc46a1, Slc6a8, Slc7a7, Lat2, Smpdl3a, Snap47, Soat1, Spaca9, St6galnac4, Stard5, Steap3, Stra6l, Syngr1, Taldo1, Tbc1d7,
Tceal8, Tfpi, Tgm2, Tmed3, Tmem140, Tmem35b, Tmem37, Tmem65, Tmsb10, Tnfaip2, Tnfrsf26, Tom1, Tpp1, Tpra1, Trem2, Treml6, Tspan4, Ttc3, Ttyh2, Ubl3, Ugp2, Vat1, Vma12, Wdr7, Wsb2
